Gene set: BRD-K55679243
Species: Homo sapiens
Database: Harmonizome dataset LINCS L1000 CMAP Chemical Perturbation Consensus Signatures
Set type: small molecule perturbation
Association: gene-small molecule associations by differential expression of gene following small molecule perturbation
Measurement: gene expression by L1000 assay

Increased expression (272):
TSSK1B, ANPEP, CCN5, MXRA7, ZNF606, PTGES, TMPRSS2, S100A4, LCN1, TPSD1, PDCD2, FNDC8, SCNN1B, PDHA2, POU3F4, GOLM1, RUNX3, ODF1, TMSB10, LPAR2, TWIST1, FCER2, AQP6, ASAP3, PSCA,
AKR1C2, NKX3-1, ELN, PRRX2, ODAM, EEF1AKMT2, ZNF587, CCDC70, DLX4, NEUROG1, DNASE1, ARHGAP28, PDGFA, RHOBTB3, HNF1B, PDXK, VCX2, POLG2, BRD9, PIN1P1, MRC2, COLGALT1, TATDN2, MAP3K3, KRT17,
IL36A, PANK2, ATP6V0A4, ERMP1, PDIA2, WDR41, LIFR, LTA, PIWIL2, ACTL7B, USP20, MAP3K19, FBXO22, FZD1, SEPTIN7, MROH7, STARD7, SIX1, DZANK1, GLT8D2, SERPINB13, CATSPERG, MARCHF6, SHOX2, ETFB,
PHKG1, COLQ, TTC9, NKX6-1, CDC14B, RSAD1, GPRC5B, GRTP1, SKIC2, DNALI1, OXT, DSE, OXCT2, ADGRB1, BRDT, PIGT, C4BPB, FBLN1, DHX58, FBLN2, FBLN5, BCAS3, FGF18, WWOX, TFAP2A,
RGS14, ADAMTS2, MAP4K1, PRR4, ITGB2, NPPC, ARHGEF5, IDH3G, PFKFB4, MTMR1, ELOVL6, PDZD7, SUMO3, HROB, ELAC2, TRAPPC8, PDE9A, AREL1, PTGER1, EGFR, PPAT, CC2D1A, ADCY3, ALDH1A3, TSSK2,
TNFSF14, COL16A1, OBP2A, MTMR2, PTPRA, ALX3, RHOG, SPANXD, SMAD6, PLSCR2, AQP5, FBXO24, UNC119, NCALD, SMPD1, ERCC2, VGLL3, ABCF3, TNP1, STK11, GLB1, SGPL1, DECR1, TMEM185B, DUX4L8,
LEPR, SLC22A5, TNFRSF1B, PYGO1, UST, SPI1, PRPS2, MTOR, FZD7, IFT140, XYLT2, PRKACG, ATMIN, PAGE1, UBOX5, EFHC1, ZNF79, PLEKHF1, CCDC134, CLEC3B, VASH2, TUBB2B, TNK1, ACSBG2, H2AP,
P3H4, TSN, ADAM12, CETN3, PSMD5, TRAF4, DOK2, THBS3, AHR, NXN, LPCAT3, ALG3, FSCN2, GNGT1, COASY, TSC22D4, TULP1, COX7A1, CFH, CFAP46, AKT1, NUP93, ASTN2, MN1, FAM168B,
PCDHGA1, TAGLN, CATSPERZ, SLC4A7, HBB, SGSM2, GNAT1, SPATA20, VOPP1, MAPRE3, SOX1, ZIC1, TIMP4, CYP1B1, CAPZA1, CRYBB3, BICC1, PRM1, IL1R1, PPP4R1, HEATR6, C1QTNF1, HMCES, PARD6B, NSMF,
TRPV4, APOC3, MON1B, PRKD3, MUC6, FOXI1, CLU, DNASE1L2, SCARA3, SOCS7, PTHLH, PJA1, KCNH4, DENND2B, DMRT1, ANGPTL8, RARG, MATN4, ANTXR1, TRIP6, ADCY7, PLXNB1, IFNW1, SRGN, DNAH17,
AQP1, TNFRSF13B, AK1, MTRR, PRPF40A, MIOS, AKR1C1, PLEKHS1, DHX34, FYN, TPK1, GPRC5C, POU6F2, ADO, CHST3, C8orf33, VAX2, H2AJ, RSPH6A, PWP2, TNR, IRX5

Decreased expression (259):
FKBP15, AJAP1, HILPDA, MOGAT2, MSRA, KIAA1549L, PLCL1, ANKRD34C, HAO2, CSF2RB, WDR45B, BSN, RNF130, KMO, WASHC5, CCRL2, IFFO1, SLC25A38, DYSF, IDO1, AKR1A1, RNF128, TMEM144, VAV3, SCGB1D1,
CACNB2, CLEC4E, TZMP1, ZNF345, SNAP91, CD200, PNRC1, QDPR, EOLA2-DT, PLA2G7, ZNF507, DLGAP2, GLS2, MOBP, ADRM1, STIMATE, NEDD8, BMX, PCGF3, SNRPF, P2RY14, POLR1HASP, KCNN2, RNF122, PDCD5,
NEUROD6, PADI2, SCAMP5, GPR22, DNM3, LINS1, WHR1, USP15, TMPO, FOXN2, MCTP1, CXCL10, ATP5PD, CDC16, MACROH2A1, RAPGEF5, TLR8, GIPC2, CXCL9, NDUFA1, PGGT1B, DMXL2, CXCR6, PTPRN, GLA,
AAK1, SEC14L5, HJURP, P2RX1, CDH12, GNS, FLI1, FANCI, RAPGEF4, KCNA4, ELAVL4, DYNC1I2, APIP, ST3GAL6, RAB32, USP3, GAD2, ZNF529, TTC1, IFIH1, MRPS22, SLAMF8, BTBD8, RNF185, DENND2D,
IDH2, ZNF695, YWHAH, BBOX1, ATG7, TIAM2, ZNF286A, NOP10, LTA4H, SLC35A5, MS4A2, NDUFS3, MRPL46, MRPS11, GOLGA6A, TESMIN, PSMD1, PI4KA, RPS21, ARHGAP32, LILRA3, LHPP, HEXA, PRG2, MRPL4,
PLEKHA1, COMMD9, C1orf115, RPL27, MC2R, MNDA, MLXIP, ATP6V1E1, SLC7A9, MAPK14, CPA3, ASCL3, RAB11FIP3, TMEM176A, TCEAL2, HMGB1, OR7A5, NMBR, CXCL11, HNRNPA1, EIF4EBP1, RALB, CAMTA1, DPP6, SERF2,
FLT1, SERPINB2, PRDM4, PTGS1, PSMB6, KCNJ6, CCL18, PLSCR4, MC4R, RSL1D1, CCL8, PUM1, PPFIA2, PIN4, NUDT9, ARPP21, CNKSR2, CAMK2N1, LOC100130331, SLC22A11, PTEN, TAAR2, CEBPD, RARS1, LDB2,
ST3GAL5, ASB7, ZNF34, SPINT2, NFYA, E2F8, RHOB, COX6A1, CEACAM6, ZC3H7B, GABRB1, SSX7, CCND1, DDX3X, STX16, EEF1B2, SLC17A3, HIF3A, ITGB1BP2, RPS26, LGALS2, SIRAL2, PFN1, PRODH, LARP4B,
FCHSD2, POLR1F, CDH3, TNFSF18, SNHG20, MPO, XKR8, LSR, INHBC, JAKMIP2, TAS2R16, SLC18A2, CTAGE1, ADGRE3, DIRAS2, DHDDS, HDHD5, CBX7, FPR2, PSME1, BRD2, ZNF235, PHYHIP, PDZD8, ARPC2,
USH1C, BCL2A1, SIRPB1, TPX2, FPR3, UQCR10, PRRG4, HTN3, PEG3, DDX42, MOG, ATP5MG, TNFRSF10D, NOL11, ATP5F1B, NECAP1, FBXO28, ELOB, APOBEC1, MS4A3, SLC8A2, RPL27A, ZNF189, AGTPBP1, UPF2,
SCFD1, AAMP, PLPBP, CCL20, ABHD17B, RPL38, CAVIN2, PDCD1LG2, UGT2B28
